Set: FER knockdown 96h HA1E
Species: Homo sapiens
Database: Enrichr library L1000 Kinase and GPCR Perturbations
Set type: genes differentially expressed after knockdown, knockout, mutation or overexpression of the named gene
Resource: https://clue.io/

Up-regulated or higher (300):
AANAT, AATF, ABCC9, ACAN, ACSM1, ACTR3B, ACVR1B, ADAM7, AGAP2, AGGF1, AK1, ALPI, ANGEL1, ANGPT4, ARFIP1, ARHGAP6, ARHGEF12, ARMH3, ART4, AXIN1, B3GALT1, BAIAP2, BCOR, BECN1, BET1L,
BMP10, BRINP2, BRINP3, BTN3A2, BZW2, C2CD2L, CAB39L, CACNA1S, CACNB2, CALCB, CALD1, CARD8, CBL, CCDC40, CCL23, CCNF, CCNT2, CD40LG, CDC23, CDC42EP2, CDC7, CDH18, CDH19, CDK5R1, CELF1,
CFAP70, CLEC2D, CNKSR1, COBLL1, CORO1B, COXFA4, CPM, CREBZF, CSNK1G1, CTNNA1, CUL3, CYLD, CYP4F8, DBR1, DCTN6, DDX24, DDX31, DEFB126, DIAPH3, DIO3, DLGAP1, DLK2, DLX6, DNAH3, DNAH7,
DOK1, DRC9, DTNA, DUSP22, E2F1, EDA2R, EDDM3A, EDDM3B, EDRF1, ELAVL3, ELP4, ENTPD5, EPCIP, ERCC6L, EVPL, FAF1, FAM182B, FANCC, FBXO22, FEZ2, FGF6, FH, FIRRM, FKRP, FOXG1,
FYN, GAB2, GABARAPL2, GART, GDAP2, GEMIN7, GLE1, GRIN2C, GTPBP1, GVINP1, H2AC18, HIF3A, HLA-DMA, HLA-DOA, HLA-E, HLA-F, HOOK1, HTN1, HTN3, HTR7P1, HTT, HUWE1, IAPP, IFNA2, IFNA6,
IGKV1-5, IKBKB, IL17B, IL18, IL1R2, INHBA, INVS, IRGC, ISOC1, ITGA2B, ITIH3, KANSL2, KATNA1, KCNH4, KCTD9, KHDC4, KIAA0087, KIF4A, KLF12, KLHL28, KLHL36, KLKB1, KPNA1, KREMEN2, KRT84,
LAMA3, LCMT2, LCP1, LDHC, LETM1, LOC100130331, LOC100131510, LOC100506571, LOC220077, LOC441204, LRRC37BP1, MAFF, MAPK13, MAU2, MDM2, MGAT4A, MIA2, MRPL22, MRPL39, MT1M, MT4, MYC, MYL7, N4BP3, NBR1,
NCOA2, NDUFAF4, NDUFB6, NEK1, NFKB2, NFKBIE, NGRN, NOVA2, NPTXR, NR5A1, NUDT7, NUP85, ODAD2, OR6A2, PCOLCE2, PDGFB, PDZRN4, PECR, PFN1, PLP1, POFUT2, POLR2F, PPP2R5D, PPP3CA, PRKCQ,
PRMT7, PRUNE1, PRX, PSEN2, PSMD4, PSMD9, PSPN, PTPRS, PVR, QSER1, RABL6, RAD51, RASSF7, RBP3, RCOR3, RELA, REXO4, RHBDL1, RND2, RNF122, RPL13A, RPL34, RPL7A, RPS18, RPS23,
RPS4X, RUVBL1, SARDH, SAXO6, SDF2, SEPTIN7, SGSM3, SH2D1A, SHANK1, SHH, SKA1, SLC19A1, SLC20A2, SLC24A1, SLC27A5, SLC2A10, SLC38A12, SLC39A9, SLC5A5, SLC9A8, SLCO1C1, SMAD5, SMARCA4, SNX1, SOX21,
SPACA1, SRSF8, SURF1, SV2C, SYNE3, TAF12, TBX2, TEKT2, TGFBR1, THAP11, TLL2, TM2D1, TMA16, TMBIM6, TMEM143, TMEM212, TOMM70, TOR1B, TP53TG5, TRAF3IP2, TRBC2, TRIP13, TRPM1, TRRAP, TTPAL,
TYW1, U2AF1, UBE3A, UBL5, UBOX5, USP24, USP49, UTRN, UTY, WASF2, WDR48, WDR73, WFDC8, WIPF2, WRNIP1, ZBTB25, ZBTB43, ZFY, ZMIZ1, ZMYM1, ZNF226, ZNF410, ZNF614, ZNF764, ZSCAN32

Down-regulated or lower (300):
SEL1L, HILPDA, MAGEC2, HRH3, GPX2, LRP10, TCTA, OR10H2, FAM13C, NOS1, SST, MVB12B, PDE6G, DST, LRRN2, SLC5A2, PDE1C, C11orf21, ACTN3, ACADVL, TAS2R8, CHRNA9, PCDHGA9, FAP, GJA1,
DSTYK, ECH1, FOXN1, KMT5B, PAPPA2, CHRNA3, PGGHG, NCF2, MKRN7P, ERN2, SOX3, CRYGA, KDM4B, IGLV6-57, SEC31A, LRP2BP, EPHB1, ZNF358, NPHP1, FGF16, DNAJC11, SUPV3L1, KIAA0319, NOX4, ZDHHC8BP,
SLC66A1, CCDC28A, LRP12, FDFT1, RABEP2, KRTAP4-7, DOP1A, PSG4, PCDHB17P, GSTT4, SLC23A2, ITGB1, PSORS1C1, NKG7, LOC79999, IL4, OR1D2, JUN, CASR, MACF1, NDRG3, SLC14A2, VEZF1, NOX3, FN1,
DNAAF8, PFKFB4, ZSWIM8, LOC100131532, DGKE, SEMA3E, TLR4, RALYL, NPVF, KCNK13, RPL30, PPP4R2, ANKZF1, ITGB1BP1, KRT33B, IGHG1, CAPN10, SULF1, SLC6A3, GPR4, SIRT4, GRM7, GP9, METTL3, NPAS2,
SYF2, AOPEP, CFLAR, ADAM23, ZNF544, NAA16, TNFSF11, RPGR, ATP9A, RAX, KIAA1654, WNK1, EPHB4, NABP1, OR7E47P, ABI2, LLGL1, RORC, RACK1, CST8, SLC9A5, PKD2, LARGE1, MUSK, PEX1,
CDH15, MAP6D1, EVX1, SOX14, GNAT3, FAM50A, CUL5, ADRA1A, TRIM45, CACNA1G, TSC22D2, ZNF280D, GRM8, NR6A1, N4BP2L1, SYK, POU6F1, MECP2, CCNB1, FOXA2, SCN2B, GABRA6, PYGO1, HSF4, PARVA,
RHOBTB1, PRSS1, CLDN18, TM4SF20, LRAT, RARS2, RAB3D, MED13, CEMP1, TRPM6, PKD2L1, PPP2R3B, NR5A2, KCNE1, SEPTIN2, ACAD10, PRDM1, MUC1, KCNQ4, LCOR, GDF2, LAX1, ZRSR2, SLC17A6, CAPN5,
PIERCE1, EPB41L1, PAOX, GLP2R, PRR14L, CTNNA3, PHF24, KCNH1, FKBP9, FOXP3, MBL1P, MED15, CFAP410, ZNF208, ZNF419, PHAF1, TRIM62, PLEKHG3, RHO, LOXL2, ONECUT2, EFHC1, RPL19, KRTAP5-9, CALML4,
PSD, BEND5, PPP1CB, CPLANE1, MTOR, TPST2, ZNF33B, COLEC10, SSX1, TBX21, ATF7IP, CAND2, ATP2C1, INHA, TTLL3, HPSE2, ADAM30, GATAD1, CUL9, TSSK1B, LDLR, NEFH, ADGRE3, AUTS2, ZNF692,
CC2D1A, CWH43, GIPR, LGALS13, ESRRG, THSD7A, GNAT1, PGAP1, CLCN4, RINT1, PEA15, CD1A, HOXD3, LINC01565, PCDHA10, CCNJ, HDHD3, DROSHA, LOC100505650, GPR135, CRYGC, LIM2, CD180, RAMP2, RPS6,
SCUBE3, THOC5, PLXDC1, KCNJ13, ACAP1, OGFOD1, ZNF430, POU6F2, COX7A2L, DOC2B, SLC8A1, UGGT2, RAB3IL1, CHMP1A, SLC7A8, MVP, SLC25A30, EHMT2, KHDC1L, SCN10A, TMEM185B, TRIM48, TEX41, MCM7, ASAP3,
BFSP2, ZNF606, PLA2R1, RBPJL, RBM26, HUNK, SYNGR4, SERPINB10, MEAK7, MRPL4, PHKA2, TSPY1, TSPAN32, EEA1, RXFP3, IFNA7, KRTAP1-3, LIMK2, ADAMTS6, CYP2A13, GEM, KLRA1P, RPS12, ZNF528, ZNF778
